# BG-1011

Organism: Homo sapiens
Source: Enrichr library LINCS L1000 Chem Pert Consensus Sigs
Set type: genes differentially expressed after treatment with a drug or compound
Resource: https://maayanlab.cloud/sigcom-lincs/#/Download

Up-regulated or higher (248):
ABCC3, ABCG2, ACADVL, ACKR3, ADA, ADCY2, ADGRG2, ADGRG6, ADH1C, AKAP12, ALDOB, ANG, ANPEP, ANXA1, ANXA10, ANXA6, AOC1, AQP3, ARG1, ARPC1B, ARPP19, ASMTL, ATG2A, ATP2B4, ATP6AP2,
AXL, BASP1, BBX, BDH2, BEX3, BNIP3L, CALU, CBX7, CCDC85B, CD300A, CD81, CD99, CDH1, CDIPT, CFD, CGA, CHN1, CHRDL1, CIRBP, CLEC2B, COL18A1, CP, CPS1, CPT1A, CREBL2,
CREM, CRISPLD2, CSRP1, CSRP2, CTDSP1, CTSC, CUL4B, CYB5A, CYFIP2, DALRD3, DAPK1, DGKZ, DHRS2, DNM1, DPYSL3, ECI2, EDNRB, EFNB3, EIF5A, ENPEP, ERBB2, ETFB, ETV1, FABP4, FADD,
FADS1, FADS2, FAM114A1, FAM13A, FBN2, FERMT2, FGF13, FGFR1, FKBP1B, FN1, FOXF1, FOXF2, FOXO1, FOXO4, FRAT2, FSTL1, GABARAPL1, GALNT2, GANAB, GC, GLRX, GNAL, GNG11, GOLGA5, GOLGA8H,
GPR137B, GPRC5B, GPX3, GYPC, HBB, HDAC1, HEBP1, HEY1, HGSNAT, HMG20B, HMGA1, HMGN3, HOXC6, HPGD, HSD11B1, HSD17B2, HSPA2, IFI16, IFT27, IMPA2, IMPDH2, INPP5F, IQGAP2, ITM2A, ITM2C,
KHK, KIF14, KLF2, KLF5, KLHDC2, KRT17, KRT18, LCK, LEPROT, LGMN, LMBRD1, LMOD1, LOXL1, LOXL2, LPCAT1, LTBP3, LTBP4, LXN, LY96, MAGEA3, MAGEA6, MBOAT7, MBP, MFSD12, MGAM,
MIA, MID1IP1, MME, MN1, MOCOS, MPRIP, MSN, MST1, MXI1, MYO1F, NDN, NENF, NPDC1, NQO1, NQO2, NTRK2, NTS, NUCKS1, NUMA1, OAZ2, OLFM4, ORAI3, PALM, PAPOLA, PBXIP1,
PDIA3, PDK4, PDLIM2, PELI2, PERP, PIGB, PIGK, PIK3CD, PIK3IP1, PIR, PLS3, PLSCR1, PLTP, PPM1A, PRAME, PRKACB, PRSS23, QPCT, RAB13, RASIP1, RBPMS, RGL2, RHOB, RNF167, RNF187,
RPS6KA1, RUNX3, S100P, SARAF, SELENOP, SKAP2, SLC1A1, SLC25A14, SLC2A5, SLC38A10, SMAD2, SMCO4, SOBP, SORBS3, SORD, SPARC, SPATA2L, SRD5A1, SSH3, STAT6, SYNM, TBC1D2B, TBL1X, TCF7, TCN1,
TFAP2C, TFPI, TMEM100, TMEM176B, TMEM45A, TNFAIP6, TNFRSF1A, TRIOBP, TRIP6, TSPAN4, TSPO, TYR, TYRP1, UCP2, UGT2B15, USP9X, UST, VAT1, VCL, VKORC1, VNN1, WDTC1, YIPF6

Down-regulated or lower (240):
ACLY, ACSL3, ACSL4, ACYP2, ADCY1, ADGRA3, ADGRL2, AHR, AKR1C2, ALDH1A1, AMOTL2, ANKRD10, APOD, ARHGAP5, ASNS, ATG3, ATP1A2, ATP2A2, ATP6V0A4, ATP6V1G1, ATP8A1, AUTS2, BCAT1, BLNK, CA4,
CADM1, CASQ2, CD48, CDH18, CDS1, CDV3, CEACAM6, CEBPG, CEMIP, CFB, CFTR, CHN2, CHRNA1, CKM, CLCN4, CLDN4, CLIC3, CNN3, COBLL1, COL15A1, COL6A3, COLGALT2, COMMD10, COPE, CORO2B,
CRY1, CRYAB, CST6, CTPS1, CXCL10, CXCL11, CYP51A1, DACH1, DDX21, DKC1, DKK1, DLC1, DNAJC6, DOCK10, DPH2, DSP, EBNA1BP2, EDN1, EDN3, EGR1, ELOVL2, ENC1, ENPP2, EREG, ESF1,
ESR1, ESRRG, EYA2, FEZ1, FOS, GNAS, GOLT1B, GPD1L, GPRC5A, GPX7, GRB14, GRIA2, HACD1, HACD2, HDAC9, HDDC2, HDGFL3, HEBP2, HK2, HOMER1, IDI1, IFI30, IFT57, IGFBP5, INSIG1,
IPO13, KANK1, KCTD12, KCTD5, KLF4, KLHL41, KRT23, LAMP5, LAP3, LCN2, LDB3, LEF1, LGALS3, LRRN3, LUM, MAB21L1, MAB21L2, MAGI1, MAP2, MARCO, MEIS1, MGP, MMP7, MORC3, MPPED2,
MPZL2, MRPS35, MYB, MYC, MYL1, MYL2, MYO1B, NBEA, NEFM, NEU1, NEUROD1, NIP7, NME1, NOP2, NPY, NSDHL, NVL, NXN, ODC1, P2RY2, PAK1IP1, PALMD, PAXIP1, PCDH9, PDE4DIP,
PDLIM5, PGBD5, PIP5K1B, PKP2, PLAAT4, PLBD1, PLK1, PLK2, PMEPA1, PNO1, POLE3, POLR2D, POLR2I, POP4, POSTN, PPA1, PPM1H, PPP1R15A, PPP2CA, PRKAR2B, PRPF4, PRSS3, PSMC4, PSTPIP2, PTGES,
PTPRO, PUM3, PVALB, RAN, RAP2C, RASGRF1, RBM26, RBP1, REEP1, RELN, RIOX2, RNF6, RPH3A, RPL14, RUVBL1, S100A10, SATB2, SCEL, SCGB2A1, SERPINA3, SFRP4, SH3YL1, SIDT1, SLC1A3, SLC6A14,
SMAGP, SMYD2, SNAP25, SNRPB2, SOX9, SQLE, SRSF7, STARD13, STC2, STK38L, STK39, STMN2, SUV39H1, TACSTD2, TAF9, TCAF1, TCF4, TFRC, TGM2, TJP2, TM4SF1, TMC5, TMEM267, TNFSF10, TNNC1,
TNNI1, TPPP3, TRIM24, TSEN2, TTN, UGCG, UQCRFS1, USP6NL, VPS72, XBP1, ZBTB18, ZIC1, ZNF185, ZNF22, ZNF593
